PKD1
Homo sapiens, Harmonizome dataset LINCS L1000 CMAP CRISPR Knockout Consensus Signatures

polycystic kidney disease 1 (autosomal dominant). This gene encodes a member of the polycystin protein family. The encoded glycoprotein contains a large N-terminal extracellular region, multiple transmembrane domains and a cytoplasmic C-tail. It is an integral membrane protein that functions as a regulator of calcium permeable cation channels and intracellular calcium homoeostasis. It is also involved in cell-cell/matrix interactions and may modulate G-protein-coupled signal-transduction pathways. It plays a role in renal tubular development, and mutations in this gene cause autosomal dominant polycystic kidney disease type 1 (ADPKD1). ADPKD1 is characterized by the growth of fluid-filled cysts that replace normal renal tissue and result in end-stage renal failure. Splice variants encoding different isoforms have been noted for this gene. Also, six pseudogenes, closely linked in a known duplicated region on chromosome 16p, have been described. [provided by RefSeq, Oct 2008] (NCBI Entrez Gene Database, 5310)

Link: https://ncbi.nlm.nih.gov/gene/5310
Set type: gene perturbation
Association: gene-gene associations by differential expression of gene A following perturbation of gene B
Measurement: gene expression by L1000 assay

Increased expression (250):
PCNA, SRGN, TXNDC9, MAP7, HS2ST1, SERPINE2, PLK1, SLPI, CANT1, RARRES1, KIF20A, HEY1, NHERF1, KRT7, CSTA, HOXB7, TCN1, AQP3, RGS10, HOPX, CSRP3, CRIP2, CEACAM5, S100A9, DCXR,
TACSTD2, GJA1, IGFBP4, BASP1, ITGB3BP, MAP3K5, NNMT, ZNF185, SAP30, SNRPB, OGFOD3, GRIA2, DNAJC12, NCALD, VCAM1, UPK1B, BNIP3L, SERPINB5, ALDOC, ANXA6, KRT17, S100A12, WFDC1, HOXB6, CBR3,
SUB1, BLTP2, LYZ, TFF1, POLE2, COL3A1, NME4, RPS5, PRKACB, PDGFRA, SPR, CCL19, GABRP, HTATIP2, CYTIP, SLC27A2, CXCL9, LTF, CA2, CCR2, HLA-DMB, RWDD1, ATG3, PYGB, NDNF,
C7, EVI2A, SUSD4, DLGAP5, RPA3, NPR3, TMX1, BIRC5, AGR2, TOMM34, TOB1, TIMM9, CDKN2A, SLC39A8, PLXNC1, AMIGO2, ARHGDIB, PRKD3, SLC37A4, SLC6A8, PTCH1, FGFR3, FBP1, TRIM29, SH3BGRL,
PRSS21, PRF1, CD2, TRIM28, CRISP3, C1orf115, FJX1, LY75, NIT2, KRT10, ITPA, SLC15A2, MARCKS, EIF4EBP1, HMGCS2, GRB7, TMEM45A, H2AC25, HLA-DOB, MCOLN1, CEP15, PAPSS2, NAT1, GALNT3, EPCAM,
ELF3, LGALS1, SCGB2A2, NR2F1, PRIM1, PCGF2, SDF2L1, PTTG1, CA12, CRYM, DLEU1, TDP1, SERPINA1, COMMD3, CD14, CENPX, CDC42, LLGL2, MCM6, C2CD5, NEDD9, SH3YL1, AGTR1, ELAPOR1, CCR5,
DYNLT1, EGLN3, S100A8, ARFGAP3, HLA-DPA1, ASF1A, GUCY2C, KRT19, MMP9, ABHD10, MKKS, SLC25A13, SPAG5, NAGK, NANS, SAMSN1, MTARC2, LMO3, BLVRB, COMMD8, CEACAM1, QPCT, GINS2, PUF60, MCUB,
COPS4, EFNA3, FCGR3B, MUC1, RHOT1, CELSR1, PIN1, NXT1, CEACAM6, ZW10, PDE8A, RAC2, BGN, FASTKD3, S100A7, CD40, LASP1, ARNT2, EIF4A3, IQCE, MAN1C1, CDKN1B, VAMP4, PCTP, TMPO,
ARHGDIA, ZCCHC10, SNRPB2, KYAT3, MT1F, CIAO3, LIPT1, LSR, NRGN, MT1HL1, TSEN34, VBP1, DCPH1, SOX9, CACNA1D, CD48, LMNB1, CCNF, POMZP3, LUM, RBBP8, CALML4, UFSP2, OSBPL8, NTS,
CCL5, FDXR, STX7, DEPTOR, ENTPD3, CRNKL1, NOP56, S100P, TMEM106C, AATF, NUP37, GSS, LRRC59, NPL, TIA1, MMP12, ATP5MC1, CDC42EP4, DAXX, GALNT7, TEFM, ENO1, PODXL, MALL, PSMB3

Decreased expression (249):
FIS1, ASS1, FHL1, HSPA1A, CRABP1, HMGCS1, TTN, SLC7A11, XIC, ATF3, TNNC1, CALCA, PEG10, MXRA5, SST, TUBB2B, DYNLL1, KLHL41, CRYAB, SERPINB8, SLC75A1, KLF6, TAC1, KLF2, EREG,
NKX2-1, MYBPC1, IFI44L, GADD45A, PBX3, THBS4, MYL2, TSC22D2, MYOT, PPP1R15A, TIMP3, SC5D, ACTA1, FOSB, APOLD1, SMPX, OLFML2A, CKM, BMP2, DIPK1A, BEX1, GAS7, MCUR1, SIRT3, TNNC2,
KIF1A, HSPB8, TNFRSF21, TPM3, AMOTL2, CRABP2, PRUNE2, PGC, ADGRG2, SEL1L3, PTN, OGN, ENAH, FXYD1, KDM6A, BEX4, YBX3, HSPH1, MAB21L1, RTN2, IGF2BP3, MX1, NEAT1, KLF7, VGLL4,
CHRNA3, MYBPC2, GULP1, IRS2, SV2C, GTPBP2, NR4A2, MBL2, LYN, VPREB1, PYGM, ITGA7, LYPD1, EGR2, KLK11, ATP1A2, CACNA1A, ZFAND5, OPHN1, ENO3, DOK5, SOX11, CKMT2, MEN1, PCP4,
FAM110B, CLIC5, AK1, CHAC1, TWIST1, CCL20, SLC38A1, MYL1, TOR1A, PLEKHB1, MYOZ2, CYB5A, BAG2, CAPN6, PTPRE, FNBP1, OPN3, SUPV3L1, EFNB2, PGGHG, CEBPB, SFTPB, DKK2, TARP, PLK2,
AKR1C2, SNX7, MYL11, SPATA20, SSPN, TNNI2, CLCN4, RETREG1, TUBB2A, MARCHF6, KLF4, MYH2, RGS5, FOSL2, NAMPT, MYL6B, MPPED2, VAMP1, RABGAP1, CCN3, STC2, TTC17, USP47, ARHGAP32, ZBED2,
ISG15, ETS2, TNNI1, HSPD1, LGI1, SPRY2, MYH7, CD1E, AHR, LDB3, PNMA2, LEPROT, SERPINB2, RGCC, SAMD4A, ZFPM2, ZNF423, PRDX2, ZBTB10, MEOX2, REG1A, MFAP5, CPE, STK26, ELOVL4,
KIAA0232, PDGFD, IGLL1, TMCC1, PEG3, AOPEP, PIGG, MN1, RYR1, SLIT1, DYNC1LI2, TNNT3, KDM6B, FGF9, PKIA, PALLD, ISL1, TIPARP, CDC14B, LGALS3BP, VDAC1, GPNMB, NLGN4X, AREG, TGFA,
ACSL3, B4GALT6, MAP1B, PDGFRL, DLK1, PFKM, ZNF43, APOA1, STC1, SACS, NDRG4, ACTN2, CD36, MBNL2, ACD, SELENOW, PLA2G2A, ZEB2, ZIC1, CDKN1A, NOTCH3, PMAIP1, CA3, ATP2A1, LRRC2,
EPB41L3, MMP3, UBA6, ACTC1, CASP2, SGCE, IGF2R, HP, CHRDL1, HERC6, JMJD1C, TSPAN8, APOBEC2, AGAP1, CD1B, TMEM255A, PPP2R2B, SPRED2, ZBTB18, APLP2, ZNF331, MYOM1, SH3BGR, ARMCX1
